Organism: Mus musculus
Source: Enrichr library Drug Perturbations from GEO
Set type: genes differentially expressed after treatment with a drug or compound
Resource: http://www.ncbi.nlm.nih.gov/geo/

Up-regulated or higher (305):
Rpl36 Uck1 Slc39a1 Tpi1 Mthfd2 Fah Cebpb Wdr74 Acsl1 G0s2 Hsd17b12 Gars1 Ptms Aldh9a1 Epn1 Ech1 Pmm1 Aplp2 Sod1 Aco2 Jmjd6 Gpi1 Rpl37a Mrpl12 Ndufb6
Gps1 Ghitm Gpd1 Sprr2e Npc1 Abhd5 Cycs Rtn3 Rpsa-ps10 Slc25a1 Ss18l2 Gys1 Aldh1a7 Arl6ip1 2310061I04Rik Eci2 Ndufb7 GM19947 Rps28 Lonp1 Pdha1 Acadm Ndufa5 Dnaja3 Ldha
Ermp1 Hprt1 Banf1 Hint1 Hcfc1r1 Ywhaz Rps2 Atp6v0e Aldoa Rpl37 Rhot1 Ndufv1 App Acaa1b Cyc1 Retsat Cbr1 Atp5po Sprr1b U2af2 Plin2 Cox6a1 Rpl23a Ndufa9 Pdhb
Cox7a2l Uqcrc1 Tuba1b Uqcrq Atf4 Dnaaf10 Pus1 Mgst3 Mrps26 Tradd Pla2g12a Uqcrb Eef1a1 Pgam1 Lipa Trp53inp2 Cdsn Gapdh Hdgf Fmc1 Rack1 Comt Uqcrc2 Ppa1 Chchd3
Prune1 Tle5 Fam162a Grpel1 Dscaml1 Nicol1 C9orf72 Gtpbp2 Angptl4 Nectin2 Bcl2l13 Eno1b Timm23 Med27 Rpl8 Rela Sfxn1 Slc2a1 Ubqln1 Anxa5 Gadd45a Eif1 Arl2 Ppp1r14b Cox6a2
Maf1 Surf4 Plk3 Atp5f1c Gk Hspe1 Ogdh Ddit3 Arxes2 Msmo1 Rpl7a Ndufab1 Pdk4 Agpat3 Eif3k Ptges2 Cela1 Txnip Gm10221 Rab5if Gm11353 Marchf5 Ndufs6 H2-D1 Ncbp2as2
Sdhb Cs Pim3 Chchd10 Ubc Trib3 Adig Lss Cidec Uqcrh Micos13 Zwint Hmox1 Uqcr10 Arf1 Cmbl Hk1 Ndufv2 Prnp Ppdpf Ndufa11 Sdhd Cfl1 Ero1a Sorbs1
Psph Krtcap2 Gadd45g Fastk Saraf Lrrc59 Hsp90b1 Ppp1r15a Tuba1c Reep6 Scarb2 Arln Clpp Elob Rps3 Ftl1-ps2 Pim1 Hspa9 Taldo1 Tgoln1 Mrap Sat1 Hsd17b4 Pgk1 Bnip3l
Rnf11 Ndufb9 Stk40 Rpl41 Mdm2 Pfkl Slc25a11 Sgta Acox1 Atp5pf Ndufb8 Btg1 Kmt5a Kdm3a Acaa1a Adipor2 Acot13 Sprr2g Eif3c Suclg1 Sf3a2 Ndufb5 Rps27rt Ctrl Qdpr
Cbr3 Ephx2 Cox5b Rpl13 Tsku Gng5 Dld P4ha2 Esrra Hmgcs1 Gsto1 Ndufb10 Bsg Atp5f1a Sdc4 Fabp5 Psat1 Txn2 Itpk1 Acat2 Sypl1 Pfkp Slc25a20 Mdh2 Sqstm1
Decr1 Col6a3 Cavin1 Apba3 Rpl19 Pex14 Tagln2 Anxa2 Hk2 Slc25a39 Rnf10 Grina Asns Anp32b Fdps Hspa5 Pgm2 Lrrc58 Cidea H2-K2 Ppp1r15b Ghrh Snrk Slc6a9 Erdr1x
Aopep Jund Actg1 Prelid3b Cops6 Ccnd2 Ubd Snhg1 Pkm Hspd1 Znrd2 Mmp11 Znhit1 Scp2 Gsk3a Ppp2r5a Cox17 Mt2 Acaa2 Rps19 Ubb Snrpb Pcx Ormdl3 Csad
Fabp4 Sqle Nfe2l1 Hadhb Mt1

Down-regulated or lower (295):
S100a13, Dctn5, Nrp1, Lamp1, Pcolce, Rpl3, Cyp2f2, Laptm4a, Wfdc21, Stmp1, Elof1, Psmb1, Mrps21, Mccc1, Tmed4, Sidt2, Echs1, Rps3a1, Psmd1, H3c14, Gpd2, Glrx3, Sparcl1, Dlk1, Gm4354,
Rhou, Naxe, H2-T11-ps, Aoc3, Pnp, Orm1, Atg12, Hsd3b7, Rpl22l1, Pnpla2, Rps26, Hdac6, Mapk6, Ctsl, Itm2b, Cd151, Cox7c, Tkt, Kdelr1, Cst3, Rarres2, Ifi27, Apcdd1, Polr2l, Pdcd4,
Agt, Dcn, Ergic3, Scd2, Dock9, Psma6, Rgs2, Fgfr1, Gcdh, Ghr, Ly6e, Txn1, Col1a1, Ddt, Cd14, Ndufs3, Lrpap1, Adipoq, Tmem134, Socs2, Mbtps1, Cdkn2c, Ptpa, Hsp90ab1, Psma5,
Copb2, Gas1, Tmem160, Cfd, Cyp2e1, Akr7a5, Rpl5, Itih4, Ivd, Hsd11b1, Tmem43, Fth1, Apoc1, Cd63, Slc25a17, Psma4, Cdo1, Ifitm3, S100a4, Pabpc1, Tnk2, Sumo3, Mgst1, Srebf1, Add1, Rps15a,
Rps23, Id1, Atp6v0c, Bmi1, Tpp2, Lipe, Atl2, Cdk2ap1, Cog6, Emp1, Gatd3a, S100a11, Gstm1, Anxa6, Abcg1, Itm2c, Hibadh, Dap, Cebpa, Psma3, Lima1, Pcyox1, Polr2f, Srp14, Fasn,
Cd81, Plp2, Mid1ip1, Cav1, Nfkbia, MARC2, Myl12b, Enpp2, C3, Gnas, Ralgds, Oaz1-ps, Psma2, Psma7, Ywhab, Marveld1, Crtap, Lpl, Dstn, Tmem205, Impdh1, Ahnak, Atp1b3, Mxd4, Sparc,
Eif4ebp2, Anapc13, Rnasek, Retn, Gorasp2, Rnf141, Rpl7, Oxct1, Gsn, Rplp1, Ly6a, Hsd17b11, Srsf6, Raf1, Nfix, Rpl34, Pttg1ip, Dynll2, Aox1, Sem1, Npc2, Orm3, Fkbp9, Rplp0, Nudt4,
Glmp, Ybx1, Prkaca, Gpam, Fzd4, Ptov1, Fbxo45, Gnpat, Fn1, Romo1, Scd1, Pemt, Col3a1, Gm6570, Tspo, Eif3m, Phldb1, Clic4, Me1, Pdap1, Nop10, Shisa5, Ewsr1, Atp1a2, Lamtor2,
Msrb1, Ccdc80, Tspan4, Rac1, Gm2a, Selenbp2, Rps24, Col6a1, Vcp, Nrip1, C4a, Rps5, Rsrp1, BC004004, Abhd16a, Slc25a10, Cyb5a, Pisd, Cox7a2, Pygb, Cd9, Capns1, Ces1d, Acly, Tcn2,
Ctbp1, Degs1, Gm15772, S100a6, Jarid2, Ctsb, Alad, Rpl10, Atp5mj, Csde1, Ubl5, Gnb2, Col5a2, Chd4, Fnta, Gstz1, Sec61b, Gstp1, Hdac5, Bgn, Mat2a, Mpp1, Col1a2, Lgals9, Clmb,
Reep5, Top1, Pxmp2, Pmp22, Fzd2, Trafd1, Gnai2, Dmtn, Pparg, Pcdhga10, Igf1, Myl12a, Ugt1a10, Thrsp, Cox6c, Bckdha, Dbi, Rtn4, Ly6c1, Ube2l3, Phka2, Elovl5, Calm1, Mrfap1, Tst, B2m,
Tapbp, Mknk2, Tpt1, H2af-ps2, Anxa8, Atraid, Cbfb, Angptl2, Prdx1, Pdia4, Snrpd2, Cp, Fbln2, Hp, Lgals1, Stat5a, Calm2, Zmynd11

Set: troglitazone 5591 mouse GSE1458 sample 2589
Study: GSE1458
